Organism: Homo sapiens
Source: Enrichr library LINCS L1000 Chem Pert
Set type: genes differentially expressed after treatment with a drug or compound
Resource: https://clue.io/

Up-regulated or higher (29):
- AAK1 (AP2 associated kinase 1)
- ADRA1A (adrenoceptor alpha 1A)
- ALDH9A1 (aldehyde dehydrogenase 9 family member A1)
- ALDOA (aldolase, fructose-bisphosphate A)
- ARSD (arylsulfatase D)
- CLEC1B (C-type lectin domain family 1 member B)
- CLPX (caseinolytic mitochondrial matrix peptidase chaperone subunit X)
- COPS7B (COP9 signalosome subunit 7B)
- DNAJB2 (DnaJ heat shock protein family (Hsp40) member B2)
- DNTTIP2 (deoxynucleotidyltransferase terminal interacting protein 2)
- DTNA (dystrobrevin alpha)
- EHD2 (EH domain containing 2)
- EIF4EBP1 (eukaryotic translation initiation factor 4E binding protein 1)
- EP400 (E1A binding protein p400)
- EPS15 (epidermal growth factor receptor pathway substrate 15)
- GAR1 (GAR1 ribonucleoprotein)
- GMNN (geminin DNA replication inhibitor)
- HAVCR1 (hepatitis A virus cellular receptor 1)
- HUS1 (HUS1 checkpoint clamp component)
- IL16 (interleukin 16)
- IL17RC (interleukin 17 receptor C)
- IL6ST (interleukin 6 cytokine family signal transducer)
- ITGA8 (integrin subunit alpha 8)
- L1CAM (L1 cell adhesion molecule)
- NTRK2 (neurotrophic receptor tyrosine kinase 2)
- QKI (QKI, KH domain containing RNA binding)
- RETSAT (retinol saturase)
- TRAPPC6A (trafficking protein particle complex subunit 6A)
- YRDC (yrdC N6-threonylcarbamoyltransferase domain containing)

Down-regulated or lower (45):
C2, VGLL4, CPNE6, ATF4, HLA-DMA, ATP5MJ, GFAP, ALDH3A2, BHLHE40, ASGR2, CDKN1B, CD86, LINC01565, FGA, ANGEL2, CHMP6, BLCAP, CNNM1, PIGB, SH3BP5, CDKN2D, KRT12, ARFGAP1, APOC4, FGF5,
BAD, MYL9, GRK3, CACNA1I, NREP, GSTM1, TIMM17B, APEH, YJU2, COL6A1, AKT1, CEP97, SLC5A6, WDR83OS, DHDDS, RNMT, NTRK2, BCLAF1, HIKESHI, CHRNA4

Gene set: CPC014 ASC 24H-BRD-K19540840-10.0
